# Stiripentol

Organism: Homo sapiens
Source: Enrichr library LINCS L1000 Chem Pert Consensus Sigs
Set type: genes differentially expressed after treatment with a drug or compound
Resource: https://maayanlab.cloud/sigcom-lincs/#/Download

Up-regulated or higher (246):
ACKR1, ACSL3, ACTC1, ADAMDEC1, ADAMTS1, ADCY1, AGR2, AKAP8, AKR1C2, AKR7A2, AKR7A3, ALDH1A3, ALDH3A1, ALDH3A2, AOC3, APOBEC3B, ARHGAP29, ARHGAP45, ASCL1, ATG4B, ATP2A2, ATXN1, BAD, BAHCC1, BCAP31,
BCHE, BEX1, BMP4, BRCC3, BST2, CADM1, CAPN6, CCL2, CCL5, CD200, CDK6, CENPU, CES1, CFD, CFH, CHMP4A, CHRDL1, CITED2, CLSTN2, COL1A2, COL4A5, COL4A6, COL6A1, COL9A2, COL9A3,
COX6C, CPB1, CPM, CPOX, CTSC, CTSW, CXCL6, CYBA, DACH1, DBF4, DCLK1, DEGS1, DES, DGLUCY, DHDDS, DHRS2, DLG5, DNAJC12, DTL, EI24, EIF1AY, EIF5A, EPHX1, ETS1, EYA1,
FASN, FBXO5, FBXO9, FEN1, FGF13, FHL1, FLNA, FNBP1, FOXF1, FUT8, FXYD3, FXYD6, FZD10, FZD6, G6PD, GAD1, GFOD1, GNA11, GPX1, GPX3, GRINA, GSR, GUCY1A1, HELLS, HNRNPAB,
HSPA1A, HSPA8, HSPB8, IARS2, IDE, IDH2, IGFBP2, IGHMBP2, IL13RA2, IL2RB, INAVA, INPP5A, IRAK1, ITGAL, ITPR1, KANK2, KCND3, KDM5D, KRT18, KRT19, LAIR1, LAMA3, LAPTM5, LCN2, LMO2,
LMO4, LPAR2, LUM, MAGEA3, MAGEA6, MAGED1, MAOA, MCM2, MEF2C, METRN, MFAP4, MGLL, MGP, MGST2, MLPH, MNAT1, MOAP1, MPHOSPH9, MTF2, MYB, MYO5C, N4BP2L2, NBEA, NCALD, NCAPD3,
NFIB, NID1, NPTX2, NSDHL, NUSAP1, OGT, OLFM1, P4HB, PAX6, PAXIP1, PBX1, PBX3, PCLAF, PCNA, PCP4, PDGFC, PDIA3, PDZD2, PDZK1IP1, PDZRN3, PGC, PIP, PLAAT3, PLCXD1, PLPP2,
PMM2, PNISR, PNN, PPP1R1A, PRKCB, PROM1, PRUNE2, PTGES3, PTGIS, PTGS2, PTP4A3, RAB5IF, RACGAP1, RARRES1, RBM47, REG1A, RELN, RER1, RET, RFC2, RFC5, RNASE1, RNF139, RNF167, RNF44,
RPP38, RRM2, RTN2, S100A7, SCNN1A, SETBP1, SHMT1, SLC16A6, SLC24A3, SLC26A2, SMTN, SNX1, SOD3, SOSTDC1, SPINK2, SPINT1, SPTSSA, SQOR, SRC, STK10, SUV39H1, TACSTD2, TBC1D9, TBC1D9B, TCEAL9,
TCTA, THAP11, THYN1, TIMM13, TMEM51, TMOD1, TNFRSF8, TNFSF13, TNS1, TNS3, TRIM14, TUG1, TXLNA, TYW2, UBE3B, WDR26, WFDC2, WWTR1, ZBTB1, ZMIZ1, ZNF281

Down-regulated or lower (245):
PLAUR DIPK1A GAS1 UBE2B HBB BBOX1 TRIM29 STX7 RRAS2 AOC1 TIMM22 MAP7 SFRP4 MARCKSL1 F5 KRT17 ZMAT3 GPER1 SMAGP SIK1 OGFOD1 ERAP2 SDC1 MT1X PPBP
STAP1 PMP2 TBXA2R SPRED2 MMP1 NOTCH3 MCL1 CYP4A11 SERPINB5 CAST DAXX LSM5 DKK1 SCRG1 MXRA7 NFATC3 PPP1R3C PIM1 ITGB4 MALL NEFM RRAGC TMEM43 CHI3L1 STAR
COL5A1 NPR3 SKAP2 CLIC3 CYP17A1 GBP2 CAMK2N1 OSBPL3 OSBPL10 SLC17A3 ANXA1 GRAMD2B MORC4 GSAP S100A9 P2RX5 LOX HPRT1 BAMBI SLC4A4 COXFA4L2 SGK1 BHMT PCK1 AKR1B1
VEGFA EPS8L2 PTX3 FOXO1 PVR PKM TMEM140 EFNB2 ASPN CCDC90B LXN RRAGA AGTR1 LRRC15 PLEK2 RCBTB2 GJA1 BCL2A1 ASXL2 PEG3 CXCL14 IRS1 NT5E INHBA ACTA2
HOPX BHLHE41 KLF4 LYRM4 ACYP2 THY1 SLC38A1 S100A10 EFEMP1 IFRD2 SERPINE2 PSMD4 MFAP5 PTPRK MARCKS TGIF1 VEGFC CD38 TUBB2A TNFRSF12A AMIGO2 WASHC4 SUPV3L1 ALDH5A1 AREG
AQP3 SPTAN1 NEDD9 EFNA1 ZNF395 RGS16 ECM2 CEMIP SLC39A14 CTSB CCN1 BACH2 CLEC7A EZR ATP6V1D HOXC6 DEPP1 MAFB SLC2A5 INHBB CD55 NSG1 FGFR3 ASS1 TAGLN
GALNT3 PLS3 CCN2 CCNA1 RPA2 PPA1 IGFBP5 DIRAS3 POU4F1 CXCL8 COG7 EVI2A DDX21 SLC31A2 CD79B AQP4 HTRA1 KCNJ15 RPL36 DENND5A COL11A1 TCL1A ATF3 SLC35F2 RAI14
CIAO3 GBP1 TUBB3 PURA NEFH PRKD3 RGCC ID1 PRKAA1 NQO2 CYP3A5 ENPP1 S100A2 BLNK NNMT ACAA2 SOD2 YTHDF1 RRAGD ITGA5 VAT1 CXCL9 CDK14 LGALS4 PXDC1
MGAM VSNL1 CYTIP CLTB ALDOB COMP CCN3 BEX3 CERS2 ITGA6 JAG2 NDFIP1 DSP AHNAK2 ABLIM1 PLPP3 TF SOCS2 THBD TM4SF4 MAP1LC3B SERPINB1 RGS10 DSG3 RGS13
ID3 MBOAT7 GOLIM4 LMBRD1 MAB21L2 BANK1 SGCB F2RL1 FPR1 CXCL2 AEBP1 ROBO1 HMGCS2 ADM KRT16 CLNS1A ARAP2 PPARG CLEC4A TNFAIP6
